GSE151501 1
Mus musculus, Enrichr library RNAseq Automatic GEO Signatures Mouse

Study: GSE151501
Set type: genes differentially expressed between conditions of a GEO RNA-seq study

Up-regulated or higher (250):
Abca5, Abcb1a, Abcb1b, Abcc4, Abcc9, Abhd14a, Acad12, Acot9, Actg1, Adamts2, Adamts1, Agps, Ahnak, Aldh3a2, Angptl2, Ank3, Ano1, Anxa2, Apoa4, Arap2, Arsb, Art4, Asah2, Ascl1, Atp8b5,
Azin2, BC029722, BC089597, Bcam, Bche, Bgn, Bmp5, Ccbe1, Ccdc120, Ccdc80, Ccnd1, Cd24a, Cd63, Cdhr5, Cdk1, Cdkn2c, Ces2e, Chmp2b, Cidec, Cldn4, Cldn7, Col14a1, Col1a2, Col4a1, Col6a1,
Col6a2, Cpm, Csrp1, Ctps2, Cxadr, Cyp17a1, Cyp2a4, Cyp2b10, Dcdc2a, Dcn, Ddr1, Def8, Defb1, Dll1, Dmpk, Dock1, Dusp14, Dusp8, Ednrb, Efemp1, Egln3, Ehhadh, Eid1, Eif4e3, Eif5a2,
Elovl5, Endod1, Epcam, Ermp1, Evpl, Fabp3, Fam180a, Fam187b, Fam228b, Fam53b, Fat1, Fbln5, Fbn1, Fhl1, Fra10ac1, Frzb, Fut8, Gca, Gdf10, Gdf2, Gdf6, Gem, Ggct, Gldn, Glrx,
Gm10364, Gpc1, Gpd2, Gpnmb, Gprc5a, Gpx3, Gsta1, Gsta5, Gstm3, Hand2, Hao2, Hexb, Hipk3, Cpd, Hr, Htra3, Hycc1, Ifi27l2b, Igfbp1, Igfbp3, Insyn1, Irak1, Isyna1, Itga8, Itgb4,
Itih5, Itpripl2, Klf6, Krcc1, Krt17, Krt20, Lama2, Lamb1, Lamc1, LHFP, Loxl2, Lpar1, Lrat, Ltbp1, Lum, Ly6d, Ly6e, Lynx1, Lysmd2, Marcks, Mb21d2, Mfge8, Mmp2, Mnd1, Mob3a,
Mogat2, Ms4a4d, Mtnr1a, Myadm, Mycl, Myh10, Myl12a, Myo5c, Nenf, Neu3, Nid1, Npdc1, Nrn1, Nt5e, Ntn1, Nupr1, Olfml3, Pakap, Pam, Parm1, Pck2, Pdgfra, Pdlim1, Pfkp, Pitpnm1,
Plin2, Plpp2, Pls1, Plscr4, Plvap, Postn, Ppl, Prelp, Prkca, Prxl2a, Psd4, Rasal1, Rasgrp2, Rbp1, Rdh9, Rell1, Reln, Rgs5, Rhou, Rnf11, Robo1, Rpl22l1, Rragd, Rras2, Rtn4,
S100a11, Sae1, Cd36, Scn1b, Scn4b, Septin11, Serpinb9, Slc26a8, Slc35f5, Slc3a2, Smpd3, Sparc, Sparcl1, Spire2, Sprr1a, Spsb3, Sptbn1, Srxn1, St14, Stag1, Stk10, Susd2, Sypl1, Tceal8, Tgfbi,
Tgfbr2, Thbs1, Timp2, Timp3, Tmem200b, Tmem47, Tmem64, Tmem71, Tomm20, Tsc22d4, Tspan8, Tuba1b, Tuba8, Tubb2a, Tubb2b, Tubb6, Uap1l1, Ube2v2, Ugt1a5, Unc5b, Vbp1, Wls, Wwtr1, Ywhah, Zfyve9

Down-regulated or lower (250):
E030037K01Rik, Plekhf1, Mup1, Rex1bd, Lss, Mup7, Aox3, Pced1a, Mroh1, Serpina11, Esrrg, Gm14654, Pfdn6, Enpp3, Cd200r2, Ces3a, Nxpe2, Tle2, Acsm5, Cenpb, Rnf5, E2f8, Mup3, Mup15, Dmrt2, Dock3,
Pcsk4, Tspan33, Peli1, Rab24, Mbl2, Tmem72, Sgsm3, Elob, Sipa1l3, Inca1, Rpp21, Shank2, Rpl10, Cyp2d41-ps, Slc22a28, Tfr2, Mon1a, Tafa5, Ugt3a1, Akap8l, Akr1c20, Kcnn2, Rtp3, Ces1b, Mpp4,
Mn1, Slco1a1, Fitm1, Tmem234, Dennd4b, Ssr4, Col27a1, Pnpla1, Gstm6, Il15ra, Gcat, Ccdc167, Bglap3, F7, Miip, 1110065P20Rik, Gltpd2, Ppox, Zfp954, Gm3052, Lrit1, Kyat1, Aifm3, Arid5b, Mdp1,
Nox4, Abtb1, Zfp764, Gm12258, Rnaseh2c, Fam241b, Mup-ps16, Krtcap2, Hdac3, Txnrd3, Pcp4l1, Tk1, Pdcd5, Fgf1, Scrn2, Leng1, Nktr, Acbd4, Mrps25, Pitpnm2, Fmc1, Gm42785, Lrrc45, C1s1, Dennd6b,
Slc25a33, Gcgr, Golgb1, Ubr2, Pdilt, Rabac1, Alkbh7, Zfp692, F11, Syt3, Gm37515, Adh4, Mug3-ps, Zfp777, Elovl3, Pou6f1, Ppil2, Serpina12, Erc2, Pemt, Sfi1, AC149090.1, Rabggta, Mrpl23-ps1, Mcm10,
Dusp11, Asap3, Usf2, P2rx3, Fam193b, Pfkfb1, Slc17a2, 4921513D11RIK, Fxn, Miso1, Mup21, Gm7463, Capn3, Bmp1, Mup17, Zswim8, Gmppa, Gjc3, Zfp523, Scnn1a, Ypel3, Igfals, Nrtn, Rilp, S100a1,
Slc22a30, Adprs, Sec61b, Nat8f1, Naprt, Trafd1, Pecr, Fkbp2, Ampd1, Uqcrq, Spsb4, Arid3b, Gm42669, Rpain, Cyp2d37-ps, Wfdc2, Hsd3b5, Ppp1r1b, Slc66a1, Mup19, Lrrc24, Accs, Mars1, Dctpp1, Mup14,
Phkg2, Msrb1, Bcat2, Idnk, Glo1, Ppp1r35, Abcd4, Ces1f, Znrf1, Gm45038, Slc17a3, Vmo1, Mettl26, GM21962, Syce2, Hint2, Dhrs7l, Pcgf2, Mup12, Map3k15, Plekhb1, Fn3k, Dido1, Acsm1, Cyp2d40,
Porcn, Pradc1, Proz, Cyp4f13, Gm12424, Khdrbs3, Man2a2, Chrd, Tiam2, Klkb1, Bcl7c, Whamm, Fetub, Phyhd1, Ppa2, Rabep2, Slc22a7, Ndufb4, Nlrp6, Zfp992, Dph7, Mbl1, Cyp2g1, Albfm1, Ambp,
Csrp3, Cyp2u1, Aars2, Spp1, Bik, Fdps, Cyp2c37, Lrit2, Setd4, Dhx16, Vps16, Rps6ka1, Gm42420, Sult2a8, Mup11, Chchd7, Vegfa, Psg23, Lamc3, Hsd3b2, Ndufaf3, Adh7, Sirt4, Rcan2
